K562 ROSCOVITINE 1ΜM 24H
Homo sapiens, Enrichr library Sciplex Drug Perturbation Signatures 2025

Set type: genes differentially expressed after treatment with a drug or compound
Resource: https://jaspar.elixir.no/

Up-regulated or higher (500):
ABCC1, ABHD18, ACACA, ACOD1, ACTG1, ADAMTSL4, ADCY8, ADGRB3, ADH5, AFF4, AGAP3, AGO2, AHCYL2, ANKRD13C, ANKRD17, ANKRD36C, ANO10, APOBEC3C, APTX, ARB2A, ARF1, ARID1A, ARL15, ARMC1, ARPC2,
ARTN, ASH1L, ATF6, ATG14, ATG5, ATP13A3, ATP1A4, ATP6AP2, ATP6V0E1, ATXN7, BABAM2, BAZ2B, BCAT1, BIRC6, BRAF, BRCA1, BRK1, CAMTA1, CAP1, CARM1, CCDC6, CCM2, CCND3, CD53, CD81,
CDC42SE2, CDH12, CDK5RAP2, CDKAL1, CELSR2, CENPU, CEP57L1, CERT1, CFAP70, CHAF1A, CHD4, CHD6, CHML, CIZ1, CLASP1, CLEC16A, CLINT1, CLNS1A, CLPTM1, CLSPN, CLTCL1, CLYBL, CMIP, CNOT10, CNOT6L,
COLGALT1, COMMD1, COMT, CORO1C, CORO7-PAM16, CRPPA, CSDE1, CSNK1A1, CSNK2A2, CST3, CTTN, CUX1, CYBRD1, CYRIB, DCAF6, DCBLD2, DDX42, DEK, DIDO1, DLK1, DNAJA3, DNAJC11, DNPEP, DPY19L4, DYNC2I1,
EGLN3, EIF5AL1, EIF5B, ELAPOR2, ELAVL1, ELL2, ELOF1, ELOVL6, ELP4, EML3, ENO1, EPB41, EPN1, ERI1, ERO1B, EWSR1, EXOC4, EZH2, FAF1, FAM120B, FAM13A, FAM168A, FAM222B, FANCA, FARSB,
FASN, FAT1, FBXL5, FBXO9, FBXW7, FDPS, FHIT, FLOT1, FNDC3B, FOXK1, FSCN1, GANAB, GAPDH, GBE1, GCN1, GDA, GET1, GFOD2, GMPS, GNAQ, GOLGA8A, GOLIM4, GOLM2, GSTP1, GTF2F2,
GTF2IRD1, GTF3C1, H2AZ1, H2AZ2, H2BC15, HADHA, HBE1, HBG1, HCFC1, HDAC8, HEATR1, HECTD1, HERC2, HLCS, HMBOX1, HNRNPF, HSP90AA1, HSP90AB1, IARS1, ICE2, IGF2BP1, IMMP2L, INTS1, INTS10, INTS7,
INVS, IPO11, IQCB1, IQGAP2, IRF2BP2, ITSN2, JARID2, KARS1, KGD4, KIF15, KIF2A, KIF5B, KLHL20, KMT2A, KRT19, KYAT1, KYNU, LAMP2, LARP4, LARP4B, LARS1, LARS2, LETM1, LETMD1, LIMK1,
LIMS1, LIN54, LMAN1, LOC112694756, LRCH1, LRIF1, LTBP1, LYN, LYPLA1, MACROD1, MAML1, MANBA, MAP2K1, MAP2K5, MAPK1, MAPRE3, MARCHF6, MASTL, MBD4, MBTD1, MCM3AP, MCM4, MCU, MDN1, MED27,
MED4, MEF2A, METTL15, MFHAS1, MFSD12, MLEC, MLLT10, MND1, MORC3, MRPL13, MRTFA, MSMO1, MTDH, MTG2, MTHFD1, MTX2, MUSK, MYADM, N4BP2, NAMPT, NAP1L4, NAPG, NBEAL1, NCOA6, NDUFAF1,
NFATC2, NFATC2IP, NFATC3, NFIA, NISCH, NPEPPS, NR3C1, NSD2, NUBPL, NUCKS1, NUDC, NUDT3, NUFIP2, NUP35, NUP62, NUP88, NUTF2, OGDH, OLA1, ORC4, OSBP, PA2G4, PARD3B, PARN, PARP1,
PBK, PBRM1, PCDH9, PCSK6, PDPR, PDS5A, PDSS2, PEX7, PFKFB4, PGK1, PGRMC2, PHB2, PHIP, PHKB, PHTF2, PIGU, PIP4K2A, PKP4, PLAGL1, PLEKHA5, PNISR, PNPT1, POLE, POLK, POLR1D,
PPARGC1B, PPFIA1, PPIL2, PPP1R12B, PPP1R9B, PPP2R5C, PPP4R3A, PRDM2, PRDX3, PRIM1, PRKDC, PRNP, PSMB2, PSMD5, PSMD8, PSTK, PTPN23, PTPRH, PXDN, QPRT, QSER1, QTMAN, RAB11FIP3, RAB1A, RAB23,
RAB31, RAB8B, RAD51B, RAP1A, RAPGEF1, RAPGEF2, RARS2, RASA2, RCSD1, RERE, RETREG3, RFC3, RHAG, RHOA, RHOBTB3, RHOQ, RIOK3, RMND5B, RNF138, RNF149, RNF170, RNF24, RNF34, RNF4, ROCK2,
RPL10A, RPL13A, RPL18, RPL18A, RPL19, RPL3, RPL35, RPL35A, RPL37A, RPL38, RPL5, RPLP1, RPS11, RPS16, RPS3, RPS6, RPS9, RREB1, RRP1B, RSBN1, RTN4, RUFY1, RYBP, RYK, SCD,
SCN9A, SDCCAG8, SDHB, SEC62, SEPTIN11, SERP1, SETD1A, SIRAL2, SLAIN2, SLC11A2, SLC25A12, SLC25A15, SLC35F5, SLC38A5, SLC38A6, SLC6A8, SLCO2B1, SMCHD1, SMG7, SMIM8, SNRPA1, SNRPB, SNX29, SNX3, SPATC1L,
SPTBN1, SQSTM1, SRPK2, SRSF10, SRSF11, SSR1, STARD7, STAT3, STAT5A, STAT5B, STING1, STK38, STXBP5, SUCLG2, SUGP2, SUMF1, SYAP1, SYK, TAB2, TAF15, TANK, TBC1D22A, TBC1D9B, TEX15, TFB1M,
TFG, TGFB1, THOC2, TIMM17A, TLE5, TLK1, TLK2, TM9SF4, TMBIM6, TMCO1, TMEM41A, TMSB4X, TNIK, TNPO1, TOP6BL, TOR1AIP1, TPI1, TRMT61B, TSPAN14, TTC17, TTC28, TTI1, TUBA1B, TUBD1, TUT4,
UBA3, UBA52, UBE2B, UBE2E1, UBE2L3, UBE3A, UBQLN1, UBR3, UBXN4, UBXN6, UBXN7, UGGT1, USP3, USP48, UTRN, UVRAG, VIM, VPS13B, VPS41, WDFY1, WDR33, WDR59, WRN, WSCD2, WT1,
WWP2, XXYLT1, YBX3, YIF1B, YLPM1, YWHAB, YWHAG, YY1AP1, ZBTB20, ZC3H13, ZC3H4, ZCCHC14, ZKSCAN1, ZMPSTE24, ZMYM2, ZNF100, ZNF106, ZNF260, ZNF33A, ZNF644, ZNF766, ZNF800, ZNRF1, ZRANB3, ZZZ3

Down-regulated or lower (500):
AAK1, ABCC5, ACOX1, ACTR2, ACTR3, ADAMTS3, ADGRE5, AGAP1, AGO3, AHCTF1, AIG1, AKAP9, AKIRIN1, ALDH1A2, ALG13, AMMECR1L, ANGPT1, ANKRD12, AOPEP, AP2A1, AP2B1, AP3B1, APBA2, AQR, ARHGAP12,
ARHGAP15, ARHGAP17, ARHGAP21, ARHGAP24, ARHGAP6, ARID4B, ARPC3, ASH2L, ATAD3A, ATF7IP2, ATG7, ATP1B3, ATP2A2, ATP7B, ATXN2, AXIN1, B2M, B4GALT5, BAZ1A, BBX, BICD1, BLTP3B, BMP2K, BRF1, BRWD1,
CABIN1, CADM2, CALN1, CALU, CAPNS1, CAPRIN1, CAPZA2, CBFA2T3, CC2D1A, CCAR1, CCDC137, CCDC47, CCDC57, CCDC88A, CCNY, CCT3, CCT4, CDC14A, CDC42BPA, CDC73, CDCA8, CDK17, CELF2, CEP170, CEP70,
CEP85, CFAP161, CHCHD2, CHCHD3, CHD3, CHST11, CKAP5, CLASP2, CLASRP, CLIC1, CLIP1, CLTC, COA7, COG5, COG7, COP1, COPA, COPB1, COX5A, COX8A, CPEB4, CPED1, CREBBP, CRK, CSTPP1,
CTBP2, CTNNA1, CTPS1, CTSC, CUL5, CYTH1, DBT, DCAF10, DCAF12, DDOST, DDX17, DDX50, DENND1A, DENND4A, DESI2, DGCR2, DHRS7B, DHX29, DIAPH1, DIAPH3, DLG1, DLGAP3, DNAJC2, DOCK8, DSTYK,
DYNC1I2, DYNC1LI2, ECPAS, EGLN1, EIF3A, EIF4G3, EMC3, EML4, EP300, EPB41L2, EPS15, ERP44, ETF1, ETV6, FAM117A, FAM135A, FAM177A1, FARSA, FBH1, FBXO11, FCHSD2, FDFT1, FGF13, FOXN2, FOXO3,
FRRS1, FRYL, FYCO1, G3BP1, GALNT1, GALNT2, GART, GCFC2, GDNF, GFOD1, GFPT1, GLG1, GLRX3, GNPDA1, GPATCH4, GPATCH8, GPBP1, GSPT1, GTF2H3, H2BC8, H3-3B, HBG2, HBZ, HDGF, HERC4,
HIC2, HNRNPC, HNRNPU, HP1BP3, HSP90B1, HSPA5, HSPG2, HUWE1, IGF2BP2, IMMP1L, IMMT, INSIG1, INTS11, INTS6, INTS6L, IP6K1, IQGAP1, ITGA5, ITGB1, ITGB5, KAT2B, KDM2B, KDM5B, KDM5C, KHDRBS1,
KIDINS220, KIF1B, KMT5A, KNL1, KPNA4, KRIT1, KRT18, KRT8, LDLR, LIN28B, LMBR1, LPIN2, LRCH3, LRPPRC, MACF1, MAML2, MAN1A1, MAN2A1, MAP3K20, MAPK8, MARCHF3, MARCHF7, MARK3, MAST2, MCUR1,
MEF2C, MEIS2, METTL2B, MFN2, MFSD11, MGAT5, MICAL3, MICU1, MINDY2, MKI67, MOB3B, MPHOSPH9, MROH1, MRPL48, MRTFB, MSI2, MTPN, MYO18B, MYO1D, MZF1, NAA25, NAA35, NBAS, NCAPG2, NCOA1,
NCOA3, NDE1, NDUFAF6, NDUFV1, NEK1, NGLY1, NIPBL, NIPSNAP2, NLK, NOL8, NOP58, NPLOC4, NPTN, NR6A1, NRAS, NRDC, NRF1, NSD1, NSMCE2, NUP153, NUP160, NUP214, OSBPL3, OSBPL9, OTUD7B,
P4HA1, P4HB, PACSIN2, PALB2, PCED1B, PCM1, PCMT1, PDE3B, PDE8A, PDIA3, PDLIM7, PELI1, PEX6, PHACTR4, PHF20, PHGDH, PHLDB3, PI4KA, PIBF1, PIK3CB, PIK3R4, PLOD1, POFUT3, POLR1B, POM121C,
POU2F1, PPM1E, PPM1G, PPM1H, PPME1, PPP1R12A, PPP3CC, PPP5C, PPP6R3, PRAME, PRKAR2B, PRKCA, PRKCSH, PRKX, PRMT3, PROC, PRPF3, PRR11, PRR16, PSMD14, PTK2, PTPN12, PTPN2, PUM1, PUS7,
QKI, QRICH1, R3HDM1, R3HDM2, RAB2A, RAD23B, RAD9A, RALY, RANBP9, RAVER1, RB1, RBBP7, RBM15, RBPJ, RC3H1, RC3H2, RCC1, RCC1L, RCL1, RESF1, RICTOR, RLF, RNF114, RNF216, RNF217,
RNGTT, RORA, RPL15, RPL30, RPL6, RPL7, RPRD2, RPS6KC1, RRAD, RUSC2, S100PBP, SACK1A, SAMSN1, SAR1B, SBNO1, SCAP, SDHA, SEMA3A, SENP5, SENP7, SEPTIN7, SEPTIN9, SERINC5, SETD2, SETD5,
SFPQ, SFSWAP, SFXN5, SIN3A, SIPA1L1, SIRT2, SLC10A7, SLC16A1, SLC1A5, SLC20A2, SLC25A37, SLC25A42, SLC2A3, SLC6A6, SLMAP, SMARCA4, SMC5, SMIM44, SND1, SNU13, SORCS1, SOS1, SPATS2, SPCS3, SPIDR,
SPPL2A, SPRED2, SREBF2, SS18L1, SSBP3, STAU2, STIL, STK24, STON2, STRBP, STT3B, SUCO, SUZ12, TAB3, TAC4, TACC1, TACC3, TANGO6, TAOK3, TASOR2, TASP1, TCF12, TEAD1, TENM1, TESK2,
TFR2, TFRC, THOC1, THRAP3, TIMP1, TLN1, TMCC1, TMED3, TMEM135, TMEM168, TNKS, TNPO2, TNPO3, TOP2A, TOP3A, TRAPPC10, TRAPPC8, TRIM24, TRIM27, TRIM37, TRIM44, TRIP12, TRIP4, TRPS1, TSC22D2,
TSG101, TTC3, TXNIP, TYK2, UBAC1, UBAC2, UBC, UBE2R2, UBE2Z, UBE3D, UBE4B, UBL4A, UBR1, UBR5, UCHL5, UFD1, USP24, USP32, USP34, USP47, USP9X, VARS1, VCF1, VCL, VHL,
VMP1, WASF2, WBP1L, WDR3, WDR44, WDR48, WDR7, WIPF2, WWOX, XPO5, XPR1, YAF2, YARS1, YBX1, YES1, YWHAZ, ZBTB38, ZC3HAV1, ZFAND3, ZFAND6, ZNF207, ZNF280B, ZNF804B, ZNF83, ZSWIM8
